Gene set: sulfamethizole-6099
Species: Homo sapiens
Database: Harmonizome dataset CMAP Signatures of Differentially Expressed Genes for Small Molecules
Set type: small molecule perturbation
Association: gene-small molecule associations by differential expression of gene following small molecule perturbation
Measurement: gene expression by microarray

Increased expression (99):
- ACAA2 (acetyl-CoA acyltransferase 2)
- ACAN (aggrecan)
- ADAMTS7 (ADAM metallopeptidase with thrombospondin type 1 motif 7)
- ANXA2P1 (annexin A2 pseudogene 1)
- AP4E1 (adaptor related protein complex 4 subunit epsilon 1)
- ATN1 (atrophin 1)
- ATP11A (ATPase phospholipid transporting 11A)
- BIN1 (bridging integrator 1)
- BTF3P11 (basic transcription factor 3 pseudogene 11)
- CD163 (CD163 molecule)
- CD200 (CD200 molecule)
- CD79B (CD79b molecule)
- CDH2 (cadherin 2)
- CEBPD (CCAAT enhancer binding protein delta)
- CLCN7 (Cl-/H+ antiporter 7)
- CNTLN (centlein)
- COL13A1 (collagen type XIII alpha 1 chain)
- COL4A1 (collagen type IV alpha 1 chain)
- COL6A1 (collagen type VI alpha 1 chain)
- CRYBG2 (crystallin beta-gamma domain containing 2)
- CYBB (cytochrome b-245 beta chain)
- CYP1B1 (cytochrome P450 family 1 subfamily B member 1)
- DAB2 (DAB adaptor protein 2)
- DBT (dihydrolipoamide branched chain transacylase E2)
- DCN (decorin)
- DGCR8 (DGCR8 microprocessor complex subunit)
- DVL3 (dishevelled segment polarity protein 3)
- EFCAB11 (EF-hand calcium binding domain 11)
- ENO3 (enolase 3)
- EPYC (epiphycan)
- ETV7 (ETS variant transcription factor 7)
- FGF4 (fibroblast growth factor 4)
- FGFR2 (fibroblast growth factor receptor 2)
- GAP43 (growth associated protein 43)
- GJA4 (gap junction protein alpha 4)
- GLP1R (glucagon like peptide 1 receptor)
- GNA14 (G protein subunit alpha 14)
- GNAT1 (G protein subunit alpha transducin 1)
- GPM6A (glycoprotein M6A)
- GRK4 (G protein-coupled receptor kinase 4)
- GRM1 (glutamate metabotropic receptor 1)
- HAPLN1 (hyaluronan and proteoglycan link protein 1)
- HCN2 (hyperpolarization activated cyclic nucleotide gated potassium and sodium channel 2)
- HLA-DPA1 (major histocompatibility complex, class II, DP alpha 1)
- HLCS (holocarboxylase synthetase)
- HR (HR lysine demethylase and nuclear receptor corepressor)
- HRH3 (histamine receptor H3)
- HTR1F (5-hydroxytryptamine receptor 1F)
- IKZF3 (IKAROS family zinc finger 3)
- IL11 (interleukin 11)
- KCNE1 (potassium voltage-gated channel subfamily E regulatory subunit 1)
- KCNS1 (potassium voltage-gated channel modifier subfamily S member 1)
- KHSRP (KH-type splicing regulatory protein)
- KIAA0040 (KIAA0040)
- KIT (KIT proto-oncogene, receptor tyrosine kinase)
- KLK1 (kallikrein 1)
- LILRA1 (leukocyte immunoglobulin like receptor A1)
- LY9 (lymphocyte antigen 9)
- MRPS18C (mitochondrial ribosomal protein S18C)
- MUC6 (mucin 6, oligomeric mucus/gel-forming (gene/pseudogene))
- NAG18
- NPHS2 (NPHS2 stomatin family member, podocin)
- NR2E3 (nuclear receptor subfamily 2 group E member 3)
- PHLDB1 (pleckstrin homology like domain family B member 1)
- PKD1L1-AS1 (PKD1L1 antisense RNA 1)
- PLEK (pleckstrin)
- PLSCR2 (phospholipid scramblase 2)
- PPFIBP2 (PPFIB scaffold protein 2)
- PPP5C (protein phosphatase 5 catalytic subunit)
- PRTN3 (proteinase 3)
- RASSF2 (Ras association domain family member 2)
- RGS14 (regulator of G protein signaling 14)
- RGS5 (regulator of G protein signaling 5)
- ROR2 (ROR family WNT receptor 2)
- RORC (RAR related orphan receptor C)
- S100A8 (S100 calcium binding protein A8)
- SCAND2P (SCAN domain containing 2 pseudogene)
- SCN11A (sodium voltage-gated channel alpha subunit 11)
- SKAP1 (src kinase associated phosphoprotein 1)
- SLC11A1 (solute carrier family 11 member 1)
- SLC23A2 (solute carrier family 23 member 2)
- SNTA1 (syntrophin alpha 1)
- SORBS3 (sorbin and SH3 domain containing 3)
- SPTAN1 (spectrin alpha, non-erythrocytic 1)
- SSX3 (SSX family member 3)
- STARD8 (StAR related lipid transfer domain containing 8)
- TBC1D19 (TBC1 domain family member 19)
- TBX3 (T-box transcription factor 3)
- TENM1 (teneurin transmembrane protein 1)
- TM4SF4 (transmembrane 4 L six family member 4)
- TNFRSF25 (TNF receptor superfamily member 25)
- TRAF3IP3 (TRAF3 interacting protein 3)
- TRIM2 (tripartite motif containing 2)
- TTLL3 (tubulin tyrosine ligase like 3)
- VCAN (versican)
- VHL (von Hippel-Lindau tumor suppressor)
- VIPR1 (vasoactive intestinal peptide receptor 1)
- ZFP64 (ZFP64 zinc finger protein)
- ZNF155 (zinc finger protein 155)

Decreased expression (94):
GIT1, HERC3, HOXB2, LZTS3, ZNF816, PHC1, RPL10L, FGD1, PDK4, SLC4A8, CCDC9, H2AC16, CCZ1B, SULT2B1, PIGN, HDAC5, EFNA3, EPB41L5, RPAP1, RNF126P1, PLEKHA2, ZNF586, KIR2DS1, POLL, DNMT3A,
GRB7, WLS, IFI35, HS3ST3A1, MAP9, CRYBG3, GPRIN2, LENEP, MVD, CES3, PREX2, TMEM158, ZNF701, MAP3K8, IFNA14, HOXC5, PEX26, TFF2, PCDH12, MYOZ3, LIN7A, NOL10, NME5, XDH, BATF,
SPINK4, GABRR2, RFXAP, NOCT, CFAP45, H4C4, ZNF551, GLI3, OLFML2A, PLEKHO1, ATP8B2, PDE12, USB1, MIS18BP1, PCOTH, OPA3, CSF1R, RASSF8, LINC03124, ENTREP1, NTF3, DEF6, IL22, CAMKMT, H3C2,
UBTD1, ARRB1, TNRC6B, MRM1, KIF13A, PRELID3A, CASP3, SRD5A3, ACADS, CEP164, RAB40C, SND1-IT1, TGFBRAP1, AFAP1, PCNX4, ITGA10, ELOVL4, TGFBR1, LYL1
